Organism: Homo sapiens
Source: Enrichr library LINCS L1000 Chem Pert
Set type: genes differentially expressed after treatment with a drug or compound
Resource: https://clue.io/

Up-regulated or higher (84):
- ADSL (adenylosuccinate lyase)
- CUL9 (cullin 9)
- HTR5A (5-hydroxytryptamine receptor 5A)
- PPFIBP2 (PPFIB scaffold protein 2)
- FERMT2 (FERM domain containing kindlin 2)
- ELAVL2 (ELAV like RNA binding protein 2)
- HAX1 (HCLS1 associated protein X-1)
- KNL1 (kinetochore scaffold 1)
- PCLAF (PCNA clamp associated factor)
- TAFAZZIN (tafazzin, phospholipid-lysophospholipid transacylase)
- KLHL11 (kelch like family member 11)
- SYK (spleen associated tyrosine kinase)
- CTBP2 (C-terminal binding protein 2)
- PPIA (peptidylprolyl isomerase A)
- MT1G (metallothionein 1G)
- HNRNPA3 (heterogeneous nuclear ribonucleoprotein A3)
- PATJ (PATJ crumbs cell polarity complex component)
- ADGRE5 (adhesion G protein-coupled receptor E5)
- TCF12 (transcription factor 12)
- NSUN6 (NOP2/Sun RNA methyltransferase 6)
- BTF3P11 (basic transcription factor 3 pseudogene 11)
- SMC3 (structural maintenance of chromosomes 3)
- ZNF821 (zinc finger protein 821)
- ZNF768 (zinc finger protein 768)
- ALDH18A1 (aldehyde dehydrogenase 18 family member A1)
- CLCNKB (chloride voltage-gated channel Kb)
- TBC1D1 (TBC1 domain family member 1)
- KCNA10 (potassium voltage-gated channel subfamily A member 10)
- DNMT1 (DNA methyltransferase 1)
- OGFRL1 (opioid growth factor receptor like 1)
- DTNA (dystrobrevin alpha)
- RGS9 (regulator of G protein signaling 9)
- PTMA (prothymosin alpha)
- ZNF493 (zinc finger protein 493)
- CAPG (capping actin protein, gelsolin like)
- DDX31 (DEAD-box helicase 31)
- IDS (iduronate 2-sulfatase)
- CEP76 (centrosomal protein 76)
- WWC2 (WW and C2 domain containing 2)
- IGHMBP2 (immunoglobulin mu DNA binding protein 2)
- HUS1 (HUS1 checkpoint clamp component)
- C5 (complement C5)
- RASGRP2 (RAS guanyl releasing protein 2)
- EAF2 (ELL associated factor 2)
- LONP2 (lon peptidase 2, peroxisomal)
- LOXL2 (lysyl oxidase like 2)
- ADH5 (alcohol dehydrogenase 5 (class III), chi polypeptide)
- UBR7 (ubiquitin protein ligase E3 component n-recognin 7)
- ITPR1 (inositol 1,4,5-trisphosphate receptor type 1)
- DTX2 (deltex E3 ubiquitin ligase 2)
- TSKU (tsukushi, small leucine rich proteoglycan)
- MEIS3P1 (Meis homeobox 3 pseudogene 1)
- CDH3 (cadherin 3)
- STXBP1 (syntaxin binding protein 1)
- ABR (ABR activator of RhoGEF and GTPase)
- AAGAB (alpha and gamma adaptin binding protein)
- CXCR5 (C-X-C motif chemokine receptor 5)
- IFNA14 (interferon alpha 14)
- ZNF451 (zinc finger protein 451)
- ARL4A (ARF like GTPase 4A)
- CALHM2 (calcium homeostasis modulator family member 2)
- HUNK (hormonally up-regulated Neu-associated kinase)
- GABPB1 (GA binding protein transcription factor subunit beta 1)
- ASRGL1 (asparaginase and isoaspartyl peptidase 1)
- NCR3 (natural cytotoxicity triggering receptor 3)
- JUN (Jun proto-oncogene, AP-1 transcription factor subunit)
- FSD1 (fibronectin type III and SPRY domain containing 1)
- ENDOU (endonuclease, poly(U) specific)
- SFRP1 (secreted frizzled related protein 1)
- HBB (hemoglobin subunit beta)
- PDE4DIP (phosphodiesterase 4D interacting protein)
- NBR1 (NBR1 autophagy cargo receptor)
- RPA2 (replication protein A2)
- MAP2K2 (mitogen-activated protein kinase kinase 2)
- KRT5 (keratin 5)
- FTSJ1 (FtsJ RNA 2'-O-methyltransferase 1)
- SULT1E1 (sulfotransferase family 1E member 1)
- NOX4 (NADPH oxidase 4)
- HAVCR1 (hepatitis A virus cellular receptor 1)
- UBAP2L (ubiquitin associated protein 2 like)
- MTMR7 (myotubularin related protein 7)
- ACSF2 (acyl-CoA synthetase family member 2)
- NPM1 (nucleophosmin 1)
- ART1 (ADP-ribosyltransferase 1)

Down-regulated or lower (87):
ABHD2, ABHD5, ACRV1, ACVR2B, ADAMTS2, ADRA1A, ADRB3, AICDA, AKR1C1, AMBN, AP1S1, AP3S2, ARHGAP25, ARTN, ASGR2, ATP5MG, ATP6V1F, ATXN7L1, BLNK, BLOC1S1, BLVRA, BRCA2, BTC, BUB1, C6orf62,
CAPRIN1, CAPRIN2, CCDC33, CCDC40, CCDC92, CD7, CDC42, CDH2, CEP85, CIB2, COL19A1, COL8A1, CRB1, CREBBP, CYP2A7, DCAF8, DCPS, DENR, DHRS2, DLGAP4, DPY19L4, DSG2, DSTNP2, DYRK1B, EIF4A1,
ENOX2, EPB41L1, ERBB3, ERG, ESS2, FAM53B, FGFR2, FN1, FRS2, GCAT, GCNT3, GEMIN8, GNG11, H2AC11, HAGH, HESX1, HHEX, HPCAL4, IFNA2, NALF2, NPR2, NTRK2, PGRMC1, PPP1R17, PSMC6,
PTGS1, PTPN6, PYCR1, RAB11FIP2, RAB27A, RASGRF1, SEC61A2, SGCB, SNTB2, STK10, TFDP1, WDR26

Set: CPC006 SKMEL28 6H-ski ii-40.0
